Organism: Homo sapiens
Source: CM4AI KOLF21J CRISPRi Gene Perturbation Atlas, Harmonizome

Up-regulated genes (235):
ABCB11, ABHD15, ACOT12, ADGRD1, AIMP2, AJM1, AKR1B15, ALPK2, AMIGO3, ANGPTL7, AOC2, ARHGAP20, ARHGAP36, ARSA, ASB9, ATP1A4, AZIN2, BATF2, BIK, BST2, C15orf62, C19orf47, C20orf144, C2orf78, C3orf80,
CAPN9, CASS4, CATSPERQ, CCER2, CCR8, CDC123, CHD4, CHRAC1, CHRND, CLEC14A, CRHR1, CSAG3, CXCR6, CYP3A7, CYSLTR1, DBX2, DCST1, DKK2, DPAGT1, EFCAB5, ERFL, ERVW-1, FAM131C, FAM151A, FAM180B,
FAM240A, FCAR, FCGBP, FGD2, FOXD1, FOXE3, FRS2, FYB2, GARIN6, GCNT3, GDA, GGTA1, GJB5, GNAT3, GNGT2, GNLY, GPR62, GPRC6A, GREM2, GTF2E2, GTF3C4, HAPSTR2, HBA1, HEY1, HNF1B,
HNRNPLL, HSD17B1, HSD17B2, HTR3B, IHO1, IL12RB1, INTS13, IQCN, IRAG2, KAZALD1, KCNH3, KCNK15, KCNT2, KLF1, KLHL35, KLK12, KYNU, LAMB4, LHFPL7, LIMS3, LIN7B, LIPH, LRRC37B, LRRCC1, MAL,
MATCAP2, MEAF6, METTL22, MLC1, MT1HL1, MTA1, MUC6, MUCL3, MYEOV, MYH7B, MYL11, MYOCOS, MYPN, NAP1L2, NCR3LG1, NFAM1, NIBAN1, NIBAN3, NIM1K, NLRP6, NPIPA6, NPIPA8, NPNT, NPR3, NYNRIN,
OOSP3, OR2A14, OR2AG1, OR4E2, OR9Q1, P2RY6, PALM2AKAP2, PAOX, PCGF3, PCP4L1, PDZRN3, PFKFB1, PGAM2, PGM5, PIP4K2B, PIWIL1, PKP1, PLIN4, PLSCR2, POU4F1, PPP1R16A, PPP4R3A, PREX2, PRMT5, PRPH2,
PRR18, PRR22, PSD4, PSMA8, PTF1A, PTGER4, RAB26, RAP1GDS1, RCHY1, RIN3, RNF113B, RNF4, ROPN1, RSPO1, RTN4RL1, RUNDC3B, SAMD11, SAXO5, SCRG1, SFRP5, SH3TC2, SHBG, SIGLEC5, SLC13A5, SLC16A11,
SLC22A8, SLC22A9, SLC2A5, SLC38A8, SLC6A2, SLC7A9, SLFN11, SLFN12L, SLURP2, SOST, SPINK1, SRRM5, SSTR4, SYT15, TBC1D3L, TBX3, TBXA2R, TCEA3, TEX52, TKTL1, TMEM151A, TMEM184C, TMEM185B, TMEM254, TMEM45B,
TMEM86B, TMOD4, TNFSF9, TOR1B, TPPP3, TREH, TRIM50, TRPC5OS, TRPM2, TRPM5, TSPAN1, TTC24, TUBA3E, UFM1, ULBP3, UMOD, UTP14A, VCX3B, VSX1, WIPF3, XKR3, XKRX, YIPF7, ZC2HC1B, ZCCHC7,
ZNF20, ZNF396, ZNF436, ZNF534, ZNF541, ZNF667, ZNF697, ZNF726, ZNF736, ZNF98

Silenced gene: RBM43
